# BRD-K82971429_-666_MCF7_6.0_h_10.0_um

Organism: Homo sapiens
Source: Harmonizome dataset LINCS L1000 CMAP Signatures of Differentially Expressed Genes for Small Molecules
Set type: small molecule perturbation
Association: gene-small molecule associations by differential expression of gene following small molecule perturbation
Measurement: gene expression by L1000 assay

Increased expression (53):
- 1060P11.3
- AHR (aryl hydrocarbon receptor)
- AREG (amphiregulin)
- ATF3 (activating transcription factor 3)
- BHLHE40 (basic helix-loop-helix family member e40)
- CD24 (CD24 molecule)
- CSRP1 (cysteine and glycine rich protein 1)
- CXCL8 (C-X-C motif chemokine ligand 8)
- CYP51A1 (cytochrome P450 family 51 subfamily A member 1)
- DDIT4 (DNA damage inducible transcript 4)
- DSP (desmoplakin)
- DUSP4 (dual specificity phosphatase 4)
- DUSP5 (dual specificity phosphatase 5)
- DUSP6 (dual specificity phosphatase 6)
- EREG (epiregulin)
- FADS1 (fatty acid desaturase 1)
- FN1 (fibronectin 1)
- FOSL1 (FOS like 1, AP-1 transcription factor subunit)
- FOSL2 (FOS like 2, AP-1 transcription factor subunit)
- HMGCS1 (3-hydroxy-3-methylglutaryl-CoA synthase 1)
- IER3 (immediate early response 3)
- IGF1R (insulin like growth factor 1 receptor)
- INSIG1 (insulin induced gene 1)
- KLF6 (KLF transcription factor 6)
- KLF9 (KLF transcription factor 9)
- KRT19 (keratin 19)
- LDLR (low density lipoprotein receptor)
- LRRC17 (leucine rich repeat containing 17)
- MAFF (MAF bZIP transcription factor F)
- MSMO1 (methylsterol monooxygenase 1)
- MYC (MYC proto-oncogene, bHLH transcription factor)
- NAMPT (nicotinamide phosphoribosyltransferase)
- NFKBIA (NFKB inhibitor alpha)
- NPC1 (NPC intracellular cholesterol transporter 1)
- NR4A2 (nuclear receptor subfamily 4 group A member 2)
- PEG10 (paternally expressed 10)
- PER1 (period circadian regulator 1)
- PHLDA1 (pleckstrin homology like domain family A member 1)
- PHLDA2 (pleckstrin homology like domain family A member 2)
- PIP (prolactin induced protein)
- PLAU (plasminogen activator, urokinase)
- RELB (RELB proto-oncogene, NF-kB subunit)
- S100P (S100 calcium binding protein P)
- SCD (stearoyl-CoA desaturase)
- SDC4 (syndecan 4)
- SFRP4 (secreted frizzled related protein 4)
- SIK1 (salt inducible kinase 1)
- SIRT3 (sirtuin 3)
- SMAD3 (SMAD family member 3)
- TFAP2B (transcription factor AP-2 beta)
- THBS2 (thrombospondin 2)
- TIMP3 (TIMP metallopeptidase inhibitor 3)
- TNFAIP6 (TNF alpha induced protein 6)

Decreased expression (7):
MS4A6A, IGFBP5, LUC7L3, IL13RA2, RARRES1, MYCN, FYB1
